# CPC014 MCF7 24H-gr-103-10.0

Organism: Homo sapiens
Source: Enrichr library LINCS L1000 Chem Pert
Set type: genes differentially expressed after treatment with a drug or compound
Resource: https://clue.io/

Up-regulated or higher (47):
SH3BP5, CAPN10, CPNE6, DICER1, CACNG4, EP300, EDA, IQGAP1, PPFIBP2, CLU, B9D2, EPHA3, ALG12, KRT4, REEP5, ATXN2L, MELK, HSP90B1, ITGA5, BHLHE40, MIA2, ADCY9, NUP133, CDHR1, ERLIN1,
LUM, NPRL2, CPD, ST8SIA3, GUF1, CLN8, ABCA4, PLCE1, SMC1A, ITGA6, INF2, LMO4, PTK2B, CEP68, FOXF1, CEP72, FAM50A, HNF4G, ADH5, ZWINT, MVB12B, ENSA

Down-regulated or lower (30):
AASDHPPT AHCYL2 ALDH6A1 ANK2 ANKRD36BP2 ASB1 ASB8 ATRN BAD C2CD2 CPNE3 DAXX DYNLL1 FBRS GABBR1 GABRR2 H2BC5 MIIP MTCL1 MYL9 NET1 NUBP2 OXCT1 RAB27A RAB31
SATB1 ST3GAL5 TIMM17B ZC2HC1C ZDHHC6
